Organism: Homo sapiens
Source: Harmonizome dataset Carcinogenome Chemical Perturbation Carcinogenicity Signatures
Set type: small molecule perturbation
Association: gene-small molecule perturbation associations by differential expression of gene following small molecule perturbation
Measurement: gene expression by L1000 assay

Increased expression (33):
- CASP2 (caspase 2)
- CEPT1 (choline/ethanolamine phosphotransferase 1)
- COQ8A (coenzyme Q8A)
- SAR1B (secretion associated Ras related GTPase 1B)
- NUTF2 (nuclear transport factor 2)
- COMMD3 (COMM domain containing 3)
- MED18 (mediator complex subunit 18)
- NDUFB3 (NADH:ubiquinone oxidoreductase subunit B3)
- SSUH2 (ssu-2 homolog)
- ZNF124 (zinc finger protein 124)
- SELPLG (selectin P ligand)
- MRPL58 (mitochondrial ribosomal protein L58)
- NDUFB6 (NADH:ubiquinone oxidoreductase subunit B6)
- RBBP5 (RB binding protein 5, histone lysine methyltransferase complex subunit)
- C1GALT1C1 (C1GALT1 specific chaperone 1)
- CTNNB1 (catenin beta 1)
- CDKAL1 (CDKAL1 threonylcarbamoyladenosine tRNA methylthiotransferase)
- MTA2 (metastasis associated 1 family member 2)
- RANBP6 (RAN binding protein 6)
- CYP19A1 (cytochrome P450 family 19 subfamily A member 1)
- CPPED1 (calcineurin like phosphoesterase domain containing 1)
- ATRAID (all-trans retinoic acid induced differentiation factor)
- STT3A (STT3 oligosaccharyltransferase complex catalytic subunit A)
- CHCHD2 (coiled-coil-helix-coiled-coil-helix domain containing 2)
- NEK3 (NIMA related kinase 3)
- P4HA1 (prolyl 4-hydroxylase subunit alpha 1)
- HNRNPL (heterogeneous nuclear ribonucleoprotein L)
- PIP5K1B (phosphatidylinositol-4-phosphate 5-kinase type 1 beta)
- ERAL1 (Era like 12S mitochondrial rRNA chaperone 1)
- SULT1B1 (sulfotransferase family 1B member 1)
- STRN3 (striatin 3)
- SSR3 (signal sequence receptor subunit 3)
- CCL16 (C-C motif chemokine ligand 16)

Decreased expression (27):
- STUB1 (STIP1 homology and U-box containing protein 1)
- MT1X (metallothionein 1X)
- HEATR1 (HEAT repeat containing 1)
- S100P (S100 calcium binding protein P)
- MAFF (MAF bZIP transcription factor F)
- AKR7A2 (aldo-keto reductase family 7 member A2)
- LDHD (lactate dehydrogenase D)
- AKR7A3 (aldo-keto reductase family 7 member A3)
- ALDH1A1 (aldehyde dehydrogenase 1 family member A1)
- TM9SF3 (transmembrane 9 superfamily member 3)
- VAT1 (vesicle amine transport 1)
- CHGB (chromogranin B)
- CSRP2 (cysteine and glycine rich protein 2)
- TP53BP2 (tumor protein p53 binding protein 2)
- LINC02762 (long independently transcribed non-coding RNA 2762)
- VTI1B (vesicle transport through interaction with t-SNAREs 1B)
- XRCC6 (X-ray repair cross complementing 6)
- F3 (coagulation factor III, tissue factor)
- CAPN15 (calpain 15)
- SAMD4B (sterile alpha motif domain containing 4B)
- IL7R (interleukin 7 receptor)
- SLIT2 (slit guidance ligand 2)
- SERPINB2 (serpin family B member 2)
- TCN1 (transcobalamin 1)
- CBX7 (chromobox 7)
- FGF9 (fibroblast growth factor 9)
- RNF187 (ring finger protein 187)

Gene list: CRCGN015_HEPG2_48H:M15
1,2-dichloroethane 10.76 um perturbation at 48 h in HEPG2 (Carcinogenome)
